# metacetamol

Organism: Homo sapiens
Source: Harmonizome dataset LINCS L1000 CMAP Chemical Perturbation Consensus Signatures
Set type: small molecule perturbation
Association: gene-small molecule associations by differential expression of gene following small molecule perturbation
Measurement: gene expression by L1000 assay

Increased expression (172):
GALNT2, CCNG1, FOS, URI1, PYGL, CDH6, CYFIP1, RPL7, TSPY1, GSTM5, LOXL1, PPA1, C3, VWA8, COL5A2, CDK2AP1, VTI1B, AHNAK2, ABCC4, NINJ2, GRSF1, MYOF, CUEDC2, IKZF4, ECPAS,
IMPDH2, SERPINA1, VCAN, ASPN, MSH2, ATP10A, TAP2, CSE1L, ATIC, SMARCAL1, GPR45, TOMM20, GAMT, EHBP1, ALDH18A1, NBN, CREB3L1, LRRK1, PDLIM1, ANKRD27, NCSTN, TRAFD1, KCNA10, FHOD3, OLFML2B,
MYL6B, SLC24A3, FBN1, PSME1, BTN2A3P, MUC16, SLC39A6, MFAP2, CILP, RBM15B, MTHFD1, LRRC32, CNP, PLPPR4, NME5, GLT8D2, EIF4G3, PSMB4, MEOX2, BECN1, OR1D2, PRDX4, MAPRE1, PFKM, PFDN1,
POLA1, MAG, XRCC5, STX11, IPO5, SLC39A8, TPM1, SUGCT, CCT4, PITRM1, IFITM1, CMAHP, CLDN3, STARD13, SLC44A4, GLO1, RSU1, ARPC1A, GMPR2, MYOD1, NIPSNAP1, ENTPD3, MOB1A, COL5A1, LXN,
WWTR1, GZMH, AIFM1, CYP1A1, PART1, DYNLL1, GJB1, KIF13B, CAVIN3, OR7C2, PTPN11, PSME3IP1, OR1F1, DDX60, EGOT, METTL2B, EI24, TTC27, PSIP1, LGALS3BP, HIGD1B, NXPE3, GFRA3, SUMO3, CLDN16,
GALNT1, CCT7, COPS5, SELP, ACOX1, KRT6B, PLN, BLMH, GLI1, CHD3, NHP2, ZNF536, HNRNPAB, WSB2, TOR1A, KCNJ15, TBC1D9B, PREP, DBN1, TSHZ2, KCND1, PDZD8, MYCL, SCARA3, FOLR1,
NUDT4, CDC123, MYL9, SIGMAR1, POMGNT1, MAP4, LHFPL6, PIGZ, ALAD, ACTB, XPO7, PUDP, ATP2C1, FKBP3, SPON1, SETD3, CHD7, NACC2, SYNE3, ACTL6B, SLC37A1, PSMB10

Decreased expression (224):
GLOD4 ZNF324 EXT1 ARL4A MAPK8IP3 CABIN1 POM121L9P KAT6A DPEP2 MID1IP1 HPCAL1 CHAC1 MAP3K3 SPSB3 ARNT2 PHKA1 BRD4 RGP1 ZNF263 ZNF500 MRM3 TBC1D15 TOP3B USP36 GSTT1
CLCN7 BSDC1 LONP1 SORCS3 ANKRD7 JUND BANP PCGF1 H1-10 KRT31 XPNPEP3 COLGALT2 GRAMD1B HIP1R CEBPG TRPA1 ETV5 SPECC1L RNF24 CSNK1D EIF1B SIN3B UBE2O ZNF212 PIWIL1
EPX AUP1 KIRREL1 AFF4 ARHGAP25 CEMIP HIRA ODF1 UBE2I RIN3 THAP7 BRD2 DOCK3 KDM6B CROCCP2 SEC14L4 FLCN DUSP21 SEC14L1P1 UTP6 LRRTM4 CDON SFI1 ANAPC2 LTB4R
MINK1 HS3ST3B1 PKD1 GAPDHS NMU CGGBP1 PROX1 ZNF778 TJAP1 TSPAN5 FGF12 TCP10L3 GTF2H2B MAU2 SKIL ATP6V0D1 NAGK TAF1B ATP4A RAD54L2 AKR7A3 ZNF235 SCUBE3 NAP1L2 LINC00115
GPR17 CCL23 POU2F3 ZSWIM8 ALAS1 PIAS1 SH2B1 DDIT4 DOK2 LUC7L FCMR BCAN FAM169A NEK2 CENPBD2P GPR19 CCDC93 BCL3 TP53AIP1 TESK1 EPPIN IQSEC2 VEGFA TAF1A SI
HSPBAP1 OPCML CERT1 AHDC1 LSG1 LRRC49 DCAF7 NDFIP1 PI4KA CITED1 GS1-600G8.3 CD44 NR1H4 KRTAP2-4 BCO1 PTPRZ1 TIMP4 NR0B1 ABCG1 INHBE GUSB PDE2A JARID2 CTSA PTPRK
G6PD KCNK7 OPRPN KCNN1 HESX1 RPS6KA6 HSD17B2 NUP214 ZNF3 CLEC4M UPP1 CEBPB LAMB4 NAV2 MMP20 ZGPAT REX1BD UBE2L3 DCAF16 SNX13 DUS2 FGF2 CNTN1 TCN2 TSN
IRX4 NAIP DENND4B VASH2 HMGCR FBXO4 ZBTB48 CD52 CLUHP3 AIRIM IPPK TREML2 ARHGAP45 OSBPL2 OLIG2 CENPT SOX30 NEK1 ASB8 SELPLG RIBC2 BET1L HK3 BRINP3 PLAAT1
METTL17 EFHD2 ATP6V0C NXPH4 LILRB5 AP5Z1 HERC2P3 STAB2 KCTD13 ARHGEF2 ZFP69B SLC7A11 SETX GRIA3 ZNF74 IGF2BP2 ADAM5 SLIT1 QSOX1 ATP1B2 RALGDS IGF2BP3 AKAP17A ZNF654
